Organism: Homo sapiens
Source: Harmonizome dataset Tahoe Therapeutics Tahoe 100M Perturbation Atlas
Set type: drug perturbation
Association: gene-drug perturbation associations by differential expression of gene following drug perturbation
Measurement: gene expression by RNA-seq

Increased expression (100):
IGFBP3 DCBLD2 LOX SPARC ADAMTS6 NAV1 ZBTB20 COL8A1 GLIS3 UAP1 KCNQ5 CACNA2D3 RSAD2 CDC42BPA DOCK5 DST VMP1 VEGFC COL1A2 TFPI NHS ITGA2 PSD3 PPFIBP1 MEIS2
HERC4 PLOD2 WWTR1 SLC39A11 EGFR EFNA5 COL5A2 RASAL2 MAP1B RIGI VCL PRELID2 EXT1 EHBP1 SVIL MX2 TENM3 FNDC3B CD44 ERRFI1 ZC3HAV1 SMYD3 HDAC9 RUNX1 AUTS2
ASPH RABGAP1L RNF213 HIVEP3 RPS6KC1 DCLK2 COL5A1 SDCCAG8 CDH13 XKR6 ANKRD36 PARP14 PLAT EIF2AK2 COPA MBNL1 LPP RAD51B CD59 CRIM1 MYO9A TRPC1 AOPEP N4BP2L2 LHFPL6
MCL1 CEP112 RAD50 RIPK1 PARD3 PBX3 CSNK1A1 SAMD9 PDE4D VPS13B SIPA1L3 BPTF TSC22D1 IMMP2L LRRTM4 NBEAL1 FER TRABD2B SPTAN1 MSN ARB2A SATB2 SAMD9L SMAD3 TRIP12

Decreased expression (100):
TMSB10, HSPA5, GAPDH, MT2A, NDRG1, VIM, KCNMA1, PTMA, SQSTM1, CSTB, S100A10, LMNA, FTL, HSP90B1, ZFP36L1, TPT1, GOLGA4, ADM, RPL35A, RPS6, THBS2, IRF2BP2, ABCA1, S100A6, RPS19,
SCD, MXI1, HSPB1, GNAS, NAMPT, PGK1, RPL28, RPS8, ACTG1, BHLHE40, TPM4, RPS3, TMSB4X, IFITM3, MDM2, MARCKS, HLA-B, LDHA, INSIG1, KDM3A, CAVIN1, CCND1, PABPC1, KMT2E, LGALS1,
RPL32, DLG1, GARS1, SDK1, RPL12, RPL23, HNRNPH1, NUCKS1, FAM162A, RPL34, LOC112694756, TNFRSF10B, DDIT4, RPLP2, RPL19, RPL37A, SEC61G, GNAI2, RPLP1, HILPDA, PKM, NFIX, PFN1, NAP1L1, RPL36,
RPL26, P4HA1, MSI2, WSB1, HSP90AA1, EIF1, RPS24, RNF168, KLF6, B2M, RPL11, RLF, TAGLN2, S100A9, RACK1, FAM107B, RPS15, TRPM7, GUK1, BSG, RPS16, MBNL2, SEPTIN7, RPS13, HELZ

Set: Brimonidine_A-172
Brimonidine perturbation in A-172 cell line (Tahoe Therapeutics)
